Set: LJP008 HEPG2 24H-CGP-60474-10
Species: Homo sapiens
Database: Enrichr library LINCS L1000 Chem Pert
Set type: genes differentially expressed after treatment with a drug or compound
Resource: https://clue.io/

Up-regulated or higher (152):
FOXF1, TWF1, WSB1, LOC100286895, PLA2G7, G0S2, SCARB2, TAGLN2, EPCAM, RGS1, TARP, SLC4A4, OSMR, NTS, NUPR1, IL2RG, SAMSN1, ASPN, COL3A1, MMP12, GUSB, GM2A, KCNMA1, MMP7, SH2D1A,
CCL5, TMPRSS3, EMP1, WDR7, TSPAN31, PLAAT4, CERS6, HLA-DQB1, ST6GALNAC5, NMU, PDLIM5, CLEC2B, SERPING1, GPR183, ENOSF1, PHKA1, TPMT, WARS1, TTC3, TUSC3, RASGRP1, CAPG, SHC1, CLDN4, SLC35A3,
MEIS1, BANK1, SRPRA, PCP4, CD3D, TRBC1, CCL4, NEBL, SEL1L3, SLAMF8, CADM1, LTBP1, PRKCB, CTSD, STC1, SPON1, SMA4, WNT5B, DUSP1, C1orf56, CCT2, MMP9, ZNF318, ANOS1, EZR,
CFLAR, ITPR1, CD52, MXRA7, RHOV, ACP5, DNAJC12, IFRD2, GALNT7, CXCL9, ZSCAN18, MXRA5, HLA-DQA1, NR1D2, IL6ST, ENPEP, CPM, ANXA1, CD48, KDM4B, NIBAN1, MXI1, BSPRY, UPF3A, CEP70,
GPNMB, MGP, MAGT1, COPA, MSN, DES, COL1A1, NUCB1, PRPF4, CHST2, RAB11FIP1, RTN1, LAMP3, SORD, TCTN1, S100A4, SUSD4, MCL1, NLRP2, ADD3, ELF3, TMEM158, IFITM1, TGFA, FRY,
CLDN10, SCD5, CDC50B, PTGS1, AMFR, ADRB2, CKB, IFT57, OLFM4, VIM, OS9, PER3, SCP2, SLC39A8, IL27RA, GUCY1B1, ARHGAP25, ECHDC2, RUBCNL, CPD, PDGFC, HSPB8, NR4A2, POSTN, SPINT2,
CXCL13, TYROBP

Down-regulated or lower (121):
SNRPB, ALCAM, EIF4A3, PNP, RAE1, RPS4Y1, CCNB2, TM4SF1, STIP1, FGG, NFIL3, TUBB4B, USP7, GDF15, MKKS, BZW2, TLE1, KRT81, SNRPB2, MCAM, HMOX1, CKS2, RNMT, CEBPA, DPYSL2,
PTP4A1, CASP7, FGB, TBL1XR1, UGT2B17, BCL6, PSMG1, DDX21, HSPH1, RNASE1, SERBP1, TIMM9, TXLNA, PLCB1, NFKBIA, PUF60, CLTC, SPARC, AHSA1, AGFG1, TFB2M, RASSF2, HBB, CEMIP2, KPNA2,
CDK1, CCND1, HSP90AB1, NRN1, MARCKS, HSPA8, G3BP1, PLP1, PLK1, BTBD3, MTUS1, MELK, KLK5, NUP62, SEC23B, ARPP19, ATP1B1, ESF1, SCAND1, RABGGTB, DNAJA1, NOP56, HMGCS1, GLRX, S100A7,
ERBB2, SAR1A, AKR1B10, MKI67, HSP90AA1, EIF1AY, TUBB2A, RNASE4, KDM5D, PCNA, CCL20, MRPS30, IVNS1ABP, SCD, HNRNPAB, GLDC, CDC20, LDLR, TEX10, MRPS2, LOC100505650, ELP1, XBP1, MAP4K4, FGFR2,
CCNA2, TYMS, RRM2, CSE1L, TJP2, DHRS2, DDX3Y, PNN, PCLAF, UBE2C, TOP2A, CACYBP, RNPS1, TGFBI, TUBB3, TCF7L2, VCAN, FASN, CHORDC1, DNAJB1, TCP1
